# Noscapine-570 mg/kg in CMC-Rat-Spleen-3d

Organism: Rattus norvegicus
Source: Enrichr library DrugMatrix
Set type: genes differentially expressed in rat or human cells and tissues after a compound
Resource: https://ntp.niehs.nih.gov/drugmatrix/

Up-regulated or higher (290):
Acaa2, Acp5, Acta2, Adgre5, Akt1, Alas2, Aldh3a2, Alox15, Ankrd13c, Arf4, Arl8b, Arpc1b, Atp2b1, Atp5f1c, Atp5mc2, Atp5pb, Bcap31, Bcas2, Bpgm, Btbd1, Btf3, C17h6orf62-ps1, C19h1orf198, C1qb, C1qbp,
C1qc, Calm2, Cav1, Cavin1, Cblb, Ccdc47, Ccl6, Ccni, Cd36, Cd37, Cd48, Cd53, Cd63, Cd74, Cd8a, Cdc25b, Cdc42, Cdh1, Cdv3l1, Cela1, Cept1, Cert1, Cfl1, Chd4, Clcn1,
Clec4a3, Clps, Clta, Cltc, Cnpy3, Col4a1, Copa, Coro7, Cp, Cpa1, Cpb1, Cr1l, Crlf3, Csrp1, Ctla2a, Ctss, Ctsz, Cxcl10, Ddx6, Degs1, Dek, Dennd5a, Dnaja2, Dock8, Dsp,
Dstn, Dusp7, Dynll1, Ece1, Eef1g, Efr3a, ELA2, Ets1, Evi2a, Ewsr1, Fads1, Fbln5, Fcmr, Fech, Fgl2, Fhl1, Fth1, Fundc1, Gabarap, Gdi2, Gja1, Glod5, Glul, Gspt1, Gsta2,
Hck, Hipk1, Hmga2, Hmox1, Hnrnpa1, Hnrnpf, Hnrnpk, Hnrnpm, Hp1bp3, Hprt1, Hsbp1, Hspa5, Id3, Ifngr1, Igfbp3, Il16, Il2rg, Inhbe, Inpp5b, Inpp5d, Inpp5f, Irf1, Irf2bpl, Itgb2, Jchain,
Kcna2, Kdelr2, Lamp2, Lck, Lcp1, Ldhal1, LOC100910973, LOC120101643, LOC366772, LOC498277, LOC641523, Lrrfip1, Ltbp4, Lyz2, Maf, Marchf6, Marcks, Marcksl1, Mfge8, Mgat3, Mgp, Morc3, Mrfap1, Mxd4, Mycbp2,
Myh9, Ndfip1, Nedd4, Nek7, Nek9, Cbfb, Ninj1, Nisch, Nit1, Notch2, Npm1, Npy, Nrep, Nudt4, Oxa1l, P4hb, Pabir1, Pan3, Pcbp1, Pdia3, Peli1, Pgk1, Phf2, Pla2g1b, Pnrc1,
Pnrc2, Pon2, Popdc2, Ppfibp1, Ppp2r1b, Prdx1, Prex1, Psma1, Psme1, Ptcd3, Ptpn11, Ptpn18, Ptprc, Pttg1ip, Pum2, Rab11b, Rab29, Rab5if, Rack1, Ranbp9, Rasa3, Rbm3, Rbm39, Rere, Rheb,
Rnf10, Rnf130, Rpl10, Rpl10a, Rpl29, Rps11, Rps5, Rps7-ps20, Rps8, Rpsa, Rraga, Rrbp1, Rsad2, RT1-Da, Sash3, Sdcbp, Sec11a, Selenof, Selenop, Serpinb9, Sh2b1, Sh2b2, Sh3bgrl3, Shisa5, Skap2,
Slc25a3, Slc25a36, Slc38a2, Slc40a1, Slco2b1, Sltm, Smap2, Smim14, Smim7, Snrpb, Snrpel1, Snw1, Snx3, Snx5, Son, Sptbn1, Srgn, Srrm2, Srsf11, Srsf5, Strn4, Sub1, Sycn, Sypl1, Tacr1,
Tagln2, Tcf7, Tgoln2, Tln1, Tmcc2, Tmed2, Tmem176a, Tnrc6a, Tns1, Tpm4, Tpt1, Tram1, Trim5, Trir, Tsc22d1, Tspan3, Ttyh3, Tubb5, Uba2, Ubl3, Ucp2, Uhrf2, Uqcrc2, Uqcrh, Usp14,
Vamp5, Vcam1, Vdac3, Vegfa, Vps51, Wbp2, Wdr1, Xpo7, Ybx3, Ywhah, Zc3h15-ps3, Zcchc7, Zfp36, Zfp36l1, Zfp638

Down-regulated or lower (310):
Abcb10, Acly, Actl6a, Adam15, Add3, Adipor2, Adnp, Akr1a1, Alad, Amigo3, Anapc15, Anapc2, Anp32a, Ap2m1, Arap1, ARD1, Arhgap21, Arrdc1, Atg101, Atg16l1, Atp13a1, Atp5mc1, Atp5mc3, Atp6v0b, Atp6v1c1,
Bacc1, Bap1, Baz1b, Bcr, Bloc1s2, Bnip3l, Bsg, C1qa, Ca2, Cabin1, Capg, Carhsp1, Cavin3, Cbll1, Cc2d1b, Ccdc22, Cd3d, Cdc45, Cdca8, Cdipt, Cdk1, Cenpt, Cggbp1, Chd3, Churc1,
Cib1, Cisd1, Clic2, Clk4, Cln6, Clpp, Cnot9, Cnp, Cog2, Comtd1, Cope, Cops4, Cops9, Copz1, Cotl1, Cox14, Cox19, Cox7a2l, Csde1, Ctdsp1, Cuta, Cyb561a3, Cybc1, Dctpp1, Dennd4b,
Dhrs1, Dnajc15, Dnpep, Dpp7, Dusp11, Dync1li2, Ehd2, Eif2s1, Eif3g, Eif3h, Eif5, Eln, Emc10, Erp29, Etf1, Eva1b, Exosc4, Fam98a, Fancd2, Fbxo7, Fbxw5, Fcna, Fcnb, Fdx2, Fgf9,
Fip1l1, Flna, Gadd45gip1, Gata1, Gatad2b, Gda, Git2, Gmfg, Gnb1, Gstp1, Gtpbp2, Guk1, Haus4, Hbs1l, Hddc2, Hmgb2, Hspa8, Htra1, Ip6k1, Irf7, Itpa, Kcnn4, Kdm5b, Kel, Khk,
Kifc1, Klc2, Kmt2b, Lamp1, Lat, Ldha, Lgals3bp, Lig1, Limd2, Lime1, LOC682217, Lsm5, Lsp1, Lyar, Macroh2a1, Maml3, Map2k5, Mbd3, Mcpt1, Mdc1, Med25, Mif, Minpp1, Mmp14, Mrpl28,
Mrps12, Mrps24, Msl2, Msrb1, Mtarc2, Mvd, Mvk, Mybl2, Myh11, Nap1l1, Nap1l4, Naxe, Ncaph2, Ncln, Ndufa5, Ndufb8, Ndufs7, Nedd8, Nkg7, Nlgn2, Nme2, Npc2, Nsa2, Nsun2, Ntmt1,
Nucks1, Nudt16l1, Osgep, Paqr6, Pbx2, Pcolce, Pfdn1, Pgap2, Pgls, Phpt1, Pik3cd, Pitpnb, Pitpnm1, Sag, Pmvk, Polr1h, Polr2i, Pom121, Pop7, Ppa1, Ppie, Ppp1ca, Ppp1r18, Prdx2, Prf1,
Prg2, Prph, Psmb10, Psmb3, Psmb7, Psmc2, Psmc4, Psmd13, Psmd3, Psmd4, Psme4, Ptp4a3, Ptpn6, Ptprj, Pts, Puf60, Rabl6, Rassf5, Rbm17, Rcor1, Rela, Rexo2, Rnf19a, Rnpep, Rnps1,
Rpl12, Rpl21, Rpl23, Rpl6, Rps10, Rps15, Rps17, Rps20, Rps3a, Rps6, S100a4, S100a9, Sae1, Samd9, Samm50, Sar1b, Sars1, Sdf2l1, Sdhb, Sert1, Sertad1, Sf3b2, Sfpq, Sft2d1, Shank3,
Sirt7, Smad5, Sparc, Spc24, Srd5a3, Stat2, Stk10, Stmn1, Sumo3, Syk, Tarbp2, Tbca, Tcof1, Tcp1, Thap3, Timm13, Tle5, Tmem134, Tmem147, Tmem14c, Tmem222, Tmem223, Tmem256, Tmem50a, Tmpo,
Tnip1, Tnpo3, Tob2, Tor1aip1, Tpm2, Traf3ip3, Trappc6a, Trex1, Triobp, Tsc22d4, Tst, Tubb4b, Tyrobp, Ube2l6, Ube2z, Ubl4a, Ubqln4, Unc93b1, Uqcc2, Urm1, Urod, Use1, Usf2, Usp3, Usp5,
Utp3, Wdr12, Ypel3, Yrdc, Ythdf1, Zbtb7a, Zc3h10, Zdhhc16, Zfp219, Zfp414
